GATA4 INACTIVATION MOUSE GSE5298 CREEDSID GENE 546 DOWN
Mus musculus (genes given as human orthologs), ChEA3 benchmark signatures

Content: genes that go down after a single transcription factor is knocked out, knocked down or overexpressed (GEO study)

Genes (215):
ABCE1, ABCG2, ACKR3, ACTB, ACTG1, ADAM19, ADGRG6, ADSS2, AHSA2P, AHSP, ANKRD50, ANP32B, ANP32E, ASB4, ATP5MC3, BMPER, CALM2, CAPZA2, CBFB, CEP120, CEPT1, CHSY1, CKAP4, CKS1B, CLINT1,
CNBP, CNTD1, COL3A1, CTBP1, CTNNB1, CTPS1, CUL4A, CXCR4, DCAF10, DDX21, DDX3X, DDX42, DDX6, DENND2B, DERL2, DHX9, DYNC1I2, EDNRB, EEF1A1, EEF1B2, EI24, EIF3E, ENC1, ERBB3, EZH2,
F2R, FABP5, FAM13B, FAT1, FAU, FBN2, FKBP1A, FN1, FOXC2, FRMD4A, FTH1, FURIN, GAL, GASK1B, GCNT1, GLI3, GOLGA7, GPC1, GSTA4, H19, H3-3B, HAPLN1, HAS2, HMGB1, HMGN1,
HNRNPA0, HNRNPA2B1, HNRNPA3, HNRNPH1, HNRNPK, HNRNPM, HNRNPUL1, HP1BP3, HSPD1, IDH1, IFRD1, IGF1, IGFBP5, IGSF3, IREB2, ISG20L2, KBTBD2, KDELR2, KLHL9, KPNA2, LDLRAD3, LEF1, LGALS1, LHFPL6, LRRC8A,
LTBP1, MARCKS, MECOM, MEST, MEX3B, MEX3C, MIDN, MORF4L2, MPZL1, MRFAP1, MSN, MTPN, MYO1H, NCAM1, NCBP1, NCKAP1, NEDD4, NME2, NNT, NONO, NOTCH2, NR1I4, NREP, P4HB, PAIP2,
PAPSS2, PDCD4, PDCL, PDGFRA, PGAM1, PHLDB2, POSTN, PPIA, PPP1CB, PPP6C, PRELID3B, PROS1, PRPS1, PRSS35, PSMC3, PTMA, RAB1A, RAB6A, RACK1, RAI14, RAP1B, RBBP4, RBBP7, RBM15, RBM3,
RBMS1, RCN1, RDX, RHOB, RHOJ, RHOU, RNF111, RNF141, RNF44, ROBO1, RPL10, RPL23, RPL3, RPL34, RPL4, RPL7A, RPLP1, RPS23, RPS27, RPS3, SAR1A, SDF2, SEC23A, SEPTIN2, SERPINH1,
SET, SKIL, SLBP, SLC25A24, SLC35E3, SLC71A2, SMARCC2, SMCHD1, SMG7, SNX12, SNX18, SOD1, SOX9, STX12, SULF1, SUMO1, SUMO2, TCF12, TEK, TENT4B, TGFB2, THBS1, TMEM68, TMEM86A, TMSB4X,
TMTC4, TMX1, TNPO1, TRIM32, TVP23B, TWIST1, UGDH, VASP, VCAN, VDAC1, VIM, WTAP, YWHAE, ZBTB39, ZRANB2
